Loperamide (hydrochloride)_COLO 205
Homo sapiens, Harmonizome dataset Tahoe Therapeutics Tahoe 100M Perturbation Atlas

Loperamide (hydrochloride) perturbation in COLO 205 cell line (Tahoe Therapeutics)

Set type: drug perturbation
Association: gene-drug perturbation associations by differential expression of gene following drug perturbation
Measurement: gene expression by RNA-seq

Increased expression (100):
- FNDC3B (fibronectin type III domain containing 3B)
- ERRFI1 (ERBB receptor feedback inhibitor 1)
- GBE1 (1,4-alpha-glucan branching enzyme 1)
- RNF149 (ring finger protein 149)
- P4HA1 (prolyl 4-hydroxylase subunit alpha 1)
- TOP2A (DNA topoisomerase II alpha)
- STK39 (serine/threonine kinase 39)
- FNIP1 (folliculin interacting protein 1)
- MEF2A (myocyte enhancer factor 2A)
- ZMYM2 (zinc finger MYM-type containing 2)
- PTEN (phosphatase and tensin homolog)
- PLOD2 (procollagen-lysine,2-oxoglutarate 5-dioxygenase 2)
- BCLAF1 (BCL2 associated transcription factor 1)
- SYNE2 (spectrin repeat containing nuclear envelope protein 2)
- UTY (ubiquitously transcribed tetratricopeptide repeat containing, Y-linked)
- NPEPPS (aminopeptidase puromycin sensitive)
- EGLN3 (egl-9 family hypoxia inducible factor 3)
- ZNF148 (zinc finger protein 148)
- ADAM10 (ADAM metallopeptidase domain 10)
- TPR (translocated promoter region, nuclear basket protein)
- GRK3 (G protein-coupled receptor kinase 3)
- PGK1 (phosphoglycerate kinase 1)
- RBM26 (RNA binding motif protein 26)
- GOLGA4 (golgin A4)
- NCOA2 (nuclear receptor coactivator 2)
- EHF (ETS homologous factor)
- TRIO (trio Rho guanine nucleotide exchange factor)
- PRELID2 (PRELI domain containing 2)
- SORBS1 (sorbin and SH3 domain containing 1)
- PACSIN2 (protein kinase C and casein kinase substrate in neurons 2)
- UACA (uveal autoantigen with coiled-coil domains and ankyrin repeats)
- YEATS2 (YEATS domain containing 2)
- TRPM7 (transient receptor potential cation channel subfamily M member 7)
- ARHGAP32 (Rho GTPase activating protein 32)
- ABCA1 (ATP binding cassette subfamily A member 1)
- FHIP1A (FHF complex subunit HOOK interacting protein 1A)
- SLC11A2 (solute carrier family 11 member 2)
- PTBP3 (polypyrimidine tract binding protein 3)
- UBR2 (ubiquitin protein ligase E3 component n-recognin 2)
- HELZ (helicase with zinc finger)
- ESYT2 (extended synaptotagmin 2)
- CENPF (centromere protein F)
- CD46 (CD46 molecule)
- ZDHHC20 (zDHHC palmitoyltransferase 20)
- MBOAT2 (membrane bound glycerophospholipid O-acyltransferase 2)
- RREB1 (ras responsive element binding protein 1)
- PUM2 (pumilio RNA binding family member 2)
- BAZ2B (bromodomain adjacent to zinc finger domain 2B)
- ARRDC3 (arrestin domain containing 3)
- KDM2A (lysine demethylase 2A)
- BNIP3L (BCL2 interacting protein 3 like)
- PDK3 (pyruvate dehydrogenase kinase 3)
- ERO1A (endoplasmic reticulum oxidoreductase 1 alpha)
- ARHGAP12 (Rho GTPase activating protein 12)
- HNRNPDL (heterogeneous nuclear ribonucleoprotein D like)
- SECISBP2L (SECIS binding protein 2 like)
- PIAS1 (protein inhibitor of activated STAT 1)
- XRN1 (5'-3' exoribonuclease 1)
- TENT2 (terminal nucleotidyltransferase 2)
- PHKB (phosphorylase kinase regulatory subunit beta)
- UBAC2 (UBA domain containing 2)
- PANK3 (pantothenate kinase 3)
- HS2ST1 (heparan sulfate 2-O-sulfotransferase 1)
- TCEA1 (transcription elongation factor A1)
- MXI1 (MAX interactor 1, dimerization protein)
- R3HCC1L (R3H domain and coiled-coil containing 1 like)
- EPB41 (erythrocyte membrane protein band 4.1)
- MCTP2 (multiple C2 and transmembrane domain containing 2)
- NKTR (natural killer cell triggering receptor)
- AKAP11 (A-kinase anchoring protein 11)
- CAND1 (cullin associated and neddylation dissociated 1)
- STAG2 (STAG2 cohesin complex component)
- CMPK1 (cytidine/uridine monophosphate kinase 1)
- KMT5B (lysine methyltransferase 5B)
- EFR3A (EFR3 homolog A)
- FAM13A (family with sequence similarity 13 member A)
- LBR (lamin B receptor)
- ATP1B1 (ATPase Na+/K+ transporting subunit beta 1)
- SETD5 (SET domain containing 5)
- SNX1 (sorting nexin 1)
- PPP2R2A (protein phosphatase 2 regulatory subunit Balpha)
- LUC7L2 (LUC7 like 2, pre-mRNA splicing factor)
- TFG (trafficking from ER to golgi regulator)
- BACE2 (beta-secretase 2)
- ZFC3H1 (zinc finger C3H1-type containing)
- WDR26 (WD repeat domain 26)
- SCOC (short coiled-coil protein)
- SIN3A (SIN3 transcription regulator family member A)
- SAMD4A (sterile alpha motif domain containing 4A)
- MAML2 (mastermind like transcriptional coactivator 2)
- PTBP2 (polypyrimidine tract binding protein 2)
- GRAMD2B (GRAM domain containing 2B)
- BRWD3 (bromodomain and WD repeat domain containing 3)
- PPFIBP1 (PPFIB scaffold protein 1)
- PAN3 (poly(A) specific ribonuclease subunit PAN3)
- TBC1D8 (TBC1 domain family member 8)
- APPBP2 (amyloid beta precursor protein binding protein 2)
- B4GALT5 (beta-1,4-galactosyltransferase 5)
- TMF1 (TATA element modulatory factor 1)
- KLHL24 (kelch like family member 24)

Decreased expression (100):
- B2M (beta-2-microglobulin)
- LMO7 (LIM domain 7)
- GAPDH (glyceraldehyde-3-phosphate dehydrogenase)
- EGR1 (early growth response 1)
- TPT1 (tumor protein, translationally-controlled 1)
- HLA-B (major histocompatibility complex, class I, B)
- LCN2 (lipocalin 2)
- SPTBN1 (spectrin beta, non-erythrocytic 1)
- GCLC (glutamate-cysteine ligase catalytic subunit)
- RAB7A (RAB7A, member RAS oncogene family)
- MYO1E (myosin IE)
- ANXA2 (annexin A2)
- IFI6 (interferon alpha inducible protein 6)
- RNF213 (ring finger protein 213)
- PKM (pyruvate kinase M1/2)
- P4HB (prolyl 4-hydroxylase subunit beta)
- FOS (Fos proto-oncogene, AP-1 transcription factor subunit)
- AHI1 (Abelson helper integration site 1)
- HSP90B1 (heat shock protein 90 beta family member 1)
- LOC112694756 (uncharaterized LOC112694756)
- INTS6 (integrator complex subunit 6)
- C6orf132 (chromosome 6 open reading frame 132)
- SQSTM1 (sequestosome 1)
- RRBP1 (ribosome binding protein 1)
- RPL35A (ribosomal protein L35a)
- IRF1 (interferon regulatory factor 1)
- RIGI (RNA sensor RIG-I)
- TMC5 (transmembrane channel like 5)
- ACTG1 (actin gamma 1)
- NDRG1 (N-myc downstream regulated 1)
- EZR (ezrin)
- ZSWIM6 (zinc finger SWIM-type containing 6)
- DNAJC15 (DnaJ heat shock protein family (Hsp40) member C15)
- STAT1 (signal transducer and activator of transcription 1)
- CALR (calreticulin)
- FTL (ferritin light chain)
- LOC102724023 (glutamine amidotransferase class 1 domain containing 3B)
- EXT1 (exostosin glycosyltransferase 1)
- HLA-C (major histocompatibility complex, class I, C)
- ACTN4 (actinin alpha 4)
- RPS6 (ribosomal protein S6)
- JUN (Jun proto-oncogene, AP-1 transcription factor subunit)
- IFI27 (interferon alpha inducible protein 27)
- MX1 (MX dynamin like GTPase 1)
- MX2 (MX dynamin like GTPase 2)
- RPLP1 (ribosomal protein lateral stalk subunit P1)
- MORF4L2 (mortality factor 4 like 2)
- PABPC1 (poly(A) binding protein cytoplasmic 1)
- ERN1 (endoplasmic reticulum to nucleus signaling 1)
- ARIH1 (ariadne RBR E3 ubiquitin protein ligase 1)
- STAT3 (signal transducer and activator of transcription 3)
- EIF1 (eukaryotic translation initiation factor 1)
- RPL34 (ribosomal protein L34)
- SCD (stearoyl-CoA desaturase)
- TMSB10 (thymosin beta 10)
- SLC12A2 (solute carrier family 12 member 2)
- RPL11 (ribosomal protein L11)
- RPL19 (ribosomal protein L19)
- EPSTI1 (epithelial stromal interaction 1)
- UBC (ubiquitin C)
- PLSCR1 (phospholipid scramblase 1)
- HSPA5 (heat shock protein family A (Hsp70) member 5)
- FOSB (FosB proto-oncogene, AP-1 transcription factor subunit)
- TRIM2 (tripartite motif containing 2)
- PARP14 (poly(ADP-ribose) polymerase family member 14)
- RPL38 (ribosomal protein L38)
- AREG (amphiregulin)
- RPL37 (ribosomal protein L37)
- EPHB2 (EPH receptor B2)
- POLR2A (RNA polymerase II subunit A)
- PERP (p53 apoptosis effector related to PMP22)
- GMDS (GDP-mannose 4,6-dehydratase)
- BLZF1 (basic leucine zipper nuclear factor 1)
- S100A10 (S100 calcium binding protein A10)
- TJP1 (tight junction protein 1)
- SLC38A1 (solute carrier family 38 member 1)
- RPS24 (ribosomal protein S24)
- HLA-A (major histocompatibility complex, class I, A)
- VMP1 (vacuole membrane protein 1)
- MUC13 (mucin 13, cell surface associated)
- RPL28 (ribosomal protein L28)
- MCL1 (MCL1 apoptosis regulator, BCL2 family member)
- RPS19 (ribosomal protein S19)
- TNFRSF10B (TNF receptor superfamily member 10b)
- RPL23 (ribosomal protein L23)
- ADIPOR2 (adiponectin receptor 2)
- BAIAP2L1 (BAR/IMD domain containing adaptor protein 2 like 1)
- SLC7A1 (solute carrier family 7 member 1)
- NFKBIZ (NFKB inhibitor zeta)
- CLDN4 (claudin 4)
- SP100 (SP100 nuclear body protein)
- OAS3 (2'-5'-oligoadenylate synthetase 3)
- RPS8 (ribosomal protein S8)
- RPL26 (ribosomal protein L26)
- S100P (S100 calcium binding protein P)
- H1-0 (H1.0 linker histone)
- UGDH (UDP-glucose 6-dehydrogenase)
- ATF6 (activating transcription factor 6)
- NAMPT (nicotinamide phosphoribosyltransferase)
- GOLGB1 (golgin B1)
